CPC020 MCF7 24H-BRD-K06009608-10.0
Homo sapiens, Enrichr library LINCS L1000 Chem Pert

Set type: genes differentially expressed after treatment with a drug or compound
Resource: https://clue.io/

Up-regulated or higher (107):
AMZ2, DDX52, IGF1R, CCND2, HIC2, LEPR, PECR, INPP5D, RELB, CRISP1, DTL, DPM2, CXCR6, HDGFL3, SFI1, PPIL2, ADH5, CNDP2, EHD4, PTK2B, DECR2, CORIN, SNHG20, ABCF2, ACO2,
ALMS1, AKR7A2, GALR2, DKK3, KAZN, CDH6, PPARG, CSF2RA, AASS, SFN, AGO2, NTRK2, ATP6V0E1, ECH1, GTPBP8, GNAI3, CALU, STIMATE, INVS, TATDN2, SDHAF3, CD3E, GTF2H2B, ATP6V0A1, FBXL6,
CCDC144A, MAGEB2, DPT, CAPRIN1, FLT1, PKP3, FBXO24, ACAA2, FBXL12, DBP, CDC20, CFH, CHMP1B, SLC30A3, CD163, GHR, BABAM2, GTF2H3, ACHE, L1CAM, RBM6, PPP2R5C, NR0B1, TRIM2, HOXB8,
CLEC4A, LINC00574, NRF1, PIN1P1, ANK1, WASHC3, ITGA8, ADARB1, NR0B2, APOE, PMM2, KLK13, TCP11L1, IL1R2, CHRNA2, KATNA1, PPP2R5B, ADCYAP1, JAG2, ABCC3, CCL17, DHRS12, RNF34, APPBP2, PLS1,
BAX, COPZ2, BIRC2, CCNA2, NOTCH1, HTR5A, AMT

Down-regulated or lower (61):
ACTR5, ADGRE3, ALOX12, AMD1, AMH, ANKRD2, ANXA2, ANXA5, ARL1, ARL6IP4, ASGR1, ATP2A3, CACNG2, CASKIN2, CCHCR1, CDHR5, CEP104, CNOT4, COA1, DAXX, DEGS1, DSCC1, DUSP4, EED, EIF4EBP1,
FERMT2, FGFR2, FOLH1, GABRG2, GFI1B, GUCY1A2, IFT81, INPP1, JMJD6, KIF14, LPGAT1, MOG, NR4A2, RFX5, RPS6, SATB1, SHB, STAT5B, TENT5A, TGFBR2, TNIP1, TOX4, TRAM2, WDR83OS, ZNF839,
ZNF84, ZNF93, ZNHIT1, ZNRF4, ZP2, ZPBP, ZRSR2, ZSCAN12, ZSCAN16, ZYX, ZZEF1
